Set: Pravastatin-1200 mg/kg in Corn Oil-Rat-Kidney-5d
Species: Rattus norvegicus
Database: Enrichr library DrugMatrix
Set type: genes differentially expressed in rat or human cells and tissues after a compound
Resource: https://ntp.niehs.nih.gov/drugmatrix/

Up-regulated or higher (342):
Abhd17c, Abtb2, Acaa1b, Acaa2, Acadl, Acadm, Ackr3, Acsl1, Acsl3, Acsm2, Acta2, Adh1c, Adhfe1, Adora3, Agtrap, Ak4, Akap4, Akr7a3, Alb, Aldh6a1, Anxa1, Apoa1, Arf4, Arfgap3, Arhgap27,
Arl8a, Arl8b, Atad1, Atp1b3, Atp2b1, Atp5f1c, Atp5f1d, Atp5mc3, Atp6v1c1, Atrnl1, Azi2, Bri3, Bsg, Btbd1, Btg2, Bzw1, Ca2, Calb1, Calml4, Canx, Card19, Ccdc17, Ccn2, Cd4, Cd63,
Cd74, Cdc42, Cdc50a, Cdh1, Ceacam9, Cert1, Chd1l, Cib1, Cideb, Cipc, Cldn3, Cldn7, Clta, Copb2, Cpeb4, Cpq, Cpt1a, Creld2, Cryab, Cryz, Csrp1, Cstb, Ctsd, Ctsf, Ctsl,
Cubn, Cul3, Cxxc5, Cyp1a1, Cyp2e1, Dab2ip, Ddx24, Decr1, Depp1, Dmgdh, Dnaja2, Dnajb9, Dnpep, Dohh, Dpp7, Dstn, Dusp2, Dusp3, Dusp7, Dync1i2, Egf, Eif5, Enpep, Epcam, Ephx1,
Eps8, Ermp1, Etf1, Ethe1, Etnk1, Ezr, F3, Fam120a, Fbxw11, Fhl1, Fibp, Fkbp5, Fmo1, Fundc1, Gadd45a, Gal, Gamt, Gatm, Gclm, Gdi2, Gga3, Gja1, Glod5, Glyatl2, Golga4,
Gpha2, Gpm6a, Gpx2, Gspt1, Gsta2, Gstm1, Gsta3, Gstp1, Hadh, Hao2, Hbp1, Herpud1, Hmga2, Hmgn1, Hmox1, Hnrnpa1, Hnrnpk, Hp, Hprt1, Hrg, Hrk, Hspa5, Ifrd1, Igfbp3, Immt, Impact,
Inhbe, Inpp5b, Itprid2, Jade1, Kat5, Kcna2, Klf9, Klk1b3, Pnp, Krt7, Lage3, Lamp2, Larp4b, Litaf, Lmbrd1, Lmcd1, LOC120101643, LOC120102456, Lrpap1, Lrrfip1, Lypla1, Map4k3, Marchf6, Mgat1, Mgll,
Mgst1, Minpp1, Mmp11, Mpc1, Mrfap1, Mrpl28, Mrpl43, Mrps5, Mrps7, Msmo1, Msrb1, Muc17, Myh9, Myo9a, Nap1l4, Nat8f3, Ndrg1, Ndufb10, Nedd4l, Nptxr, Nsmaf, P4hb, Pabir1, Palm2akap2, Pbld1,
Pcbp1, Pck1, Pdcd6ip, Pdk2, Pdk4, Pecr, Per1, Perp, Pex11a, Pgap6, Pgk1, Pgrmc1, Plau, Plekha1, Plekhb2, Plpp2, Plrg1, Pmvk, Pnpla2, Pold4, Popdc2, Ppcs, Ppp2ca, Ppp2cb, Prpsap2,
Psat1, Psma1, Psma4, Psmd5, Psme3, Ptgds, Pttg1ip, Purb, Pxmp4, Pyroxd2, Rab11b, Rab11fip5, Rab5if, Rad23b, Rapgef5, Rbm3, Rbm8a, Ren, Rere, Rfwd3, Rin2, Rmi1, Rnf10, Rnf181, Rnf19a,
Rnf5, Rpl6, Rpp14, Rps11, Rps20, Rraga, Rrp7a, Rtl8a, Rufy1, S100a16, S100b, Sc5d, Sccpdh, Sdcbp, Sec11a, Secisbp2l, Selenop, Sesn1, Setd5, Sfr1, Slc20a1, Slc22a1, Slc25a25, Slc25a27, Slc27a2,
Slc2a2, Slc38a3, Slc3a2, Slc49a4, Slc4a4, Slc6a13, Slc6a8, Slc7a12, Slc7a7, Smad5, Snw1, Snx5, Son, Sox18, Spsb1, Srrm2, Srsf11, Srxn1, Ssr2, Stat3, Suclg1, Sult1c2a, Sypl1, Tacr1, Tagln2,
Taldo1, Tceal8, Tes, Tgm2, Thap12, Tln2, Tmbim6, Tmed10, Tmed2, Tmem127, Tmem252, Tnfrsf12a, Tns1, Tpm4, Trim28, Tsc22d1, Tsc22d4, Tsku, Ttc1, Tubb4b, Txnip, Ube2b, Ubl3, Ubqln1, UGT1A6,
Uhrf2, Uqcrc2, Uso1, Usp8, Vegfa, Vnn1, Vps51, Wbp2, Wdfy1, Wdr1, Wdr12, Wwc2, Xylb, Zfp354a, Zfp36, Zfp598

Down-regulated or lower (258):
Apoe, Gclc, Prdx2, Tyrobp, Itpa, Igfbp5, Txn1, Ndufaf8, Gchfr, Tfrc, Timm13, Tm9sf2, Urod, Cisd1, Gtf2b, Csde1, Atp5pb, Sptbn1, Babam2, Apoo, Cmbl, Acy1, RGD1561181, Prss8, Dao,
Rack1, Osgin1, Bola1, Rpl10a, Hspe1, RT1-Da, Atp5po, Snn, Clp1, Klc4, Tmed7, Churc1, Pcolce, Slco1a1, C1h11orf58, Tmem50a, Thap4, Macroh2a1, S100a1, Anp32e, Slc25a3, Nudt7, Rbis, Stt3b, Mrps33,
Atp5mf, Cisd3, Psmb3, Id2, Shmt2, Fth1, Esd, Nnt, Tmem97, Hsbp1, Cltrn, Tmem256, Nrep, Pcca, Lrp2, Fxyd2, Ubqln4, Rap1gap, Lactb2, Col4a5, Ppp1cc, Itm2c, Mat2b, Aadat, Eef1b2,
Vps25, Sert1, Mrps35, Prr14, Acsl4, Mcrip2, Fh, Tmem223, Capn1, Plpbp, Nlgn2, Pts, Thnsl2, Ap2m1, Rbp1, Psmb7, Dio1, Rps17, RGD1564906, Irf2bpl, Ndufb7, Nherf1, Ybx1, Banf1, Gstt3,
Septin4, Slc22a2, Smagp, Tpt1, Ddc, Mavs, Atp5mc1, Nedd4, Eci3, Rbbp7, Umod, Sdhb, Dmac1, Acat1, Psme1, Defb1, Zfp36l1, Mpst, Hnmt, Samm50, Rpl29, Pgam1, Ing4, Slc44a4, Hacl1,
Rpl32, Mgat4b, Luc7l2, Psmd2, Tcp1, Ldhb, Ndufa5, Sostdc1, Xpo7, Anxa5, Rab11a, Galnt11, Slc22a18, Gpx3, Tmlhe, Clcn1, Rps8, Rpsa, Rpl12, Sod1, HIST1H4B, Dcxr, Cox7b, Osbpl9, Mmp14,
Clcnka, Odc1, Naxe, Khk, Iah1, Dynll1, Rps15, Fahd2a, Smpd1, Hnrnpm, Ndufb8, Dhrs11, Ndufs2, Ldha, Lamtor1, Ankrd10, Glmp, Tceal9, Cdhr5, Washc3, Rpl39, Ndufa3, Sec22b, Cx3cl1, Atp5mc2,
Ostf1, Eif4g2, Park7, Fbln5, Rnpep, Ppp1r1a, Prelid1, Slc3a1, Pccb, Atp6v0e2, Chchd3, Rbpms2, Stmn1, Upb1, Anpep, Polr2g, Tgoln2, Chmp5, Rps19, Bckdhb, Cdipt, Nit2, Apcs, Phpt1, Rps6,
Tmem50b, Atp5f1a, Sdhd, Pex5, Nedd8, Ndufb11, Hspa8, Kdelr2, Rheb, Amfr, Dcn, Aspa, Timm10, Camk2n1, Prph, Atp1b1, Pfdn5, Flna, Sparc, Snrnp27, Prodh2, H1f0, Ephx2, Tmem14c, Cggbp1,
Alad, Tff3, Lamp1, Ndufb5, Mtarc2, Uqcrh, Nme2, G0s2, LOC100910973, Ufsp2, Clpx, Ndufv2, Mesd, Slc25a30, Ola1, LOC103690178, Slc6a18, Rps3a, S100a4, Calm2, Rpl23, Coq7, Cxcl12, Ak3, Fmc1,
Bach1, Espn, Cela1, Ran, Nek7, Nid2, Nipsnap1, Haao
